# cinnarizine-1558

Organism: Homo sapiens
Source: Harmonizome dataset CMAP Signatures of Differentially Expressed Genes for Small Molecules
Set type: small molecule perturbation
Association: gene-small molecule associations by differential expression of gene following small molecule perturbation
Measurement: gene expression by microarray

Increased expression (99):
ABCD4 ACAN ACP6 ACRV1 ADAP1 ADISSP AKAP17A ARIH2 BATF BBC3 BMAL2 BMP15 BMPR1A BTN3A2 C4BPA CCDC7 CCPG1 CCZ1 CD47 CENPI CLDN10 CLEC7A CTLA4 DGCR8 DNAJB9
DST EFNB3 ELK1 FAM153A FASTK FMO4 GALR3 GFOD2 GNB5 GSK3A GTF3C1 HAAO HCFC1 HOOK2 HOXA10 KAT8 KCNMB1 KCTD12 LINC00339 MADCAM1 MAP7D3 MBOAT7 MBTPS2 MEGF6 MFN1
MMP25 MS4A6A MXD4 MYH14 N4BP1 NADK NFKBIL1 NSUN6 OR10J1 ORAI2 PARD3 PDE1C PFDN1 PRKAB1 PRKCE PRKCQ RAB1B RAB36 RAPGEF2 REEP1 RHOH RIDA RIN1 RSAD1 SEC23IP
SFSWAP SIDT2 SLC11A1 SLC38A7 SMUG1 SPN ST14 TCAF1 TCP10L TM2D1 TPM1 TRIM29 UBOX5 UNC13B USF2 WDR13 WNK1 WWP2 ZBED1 ZC3H7B ZNF124 ZNF432 ZNF460 ZNF574

Decreased expression (99):
ABHD11, ABHD18, ACAP2, ACYP1, ANKZF1, AP1B1, AP1G2, ATP11B, ATXN2, BNIP2, C1GALT1, C1orf174, CAPN1, CD2AP, CDKN1A, CDT1, CEND1, CHAF1B, CHRNA6, CHST2, CINP, CLTCL1, CNP, CNPY3, DIXDC1,
DRAM1, ECT2, EFL1, FADS2, FBXL14, FBXO5, FURIN, GSTCD, GUSBP3, IGFLR1, IMPACT, KDELR1, KIFC1, LMBR1L, LPCAT1, LXN, MAGT1, MAST3, MEX3C, MICB, MINDY3, MIS12, MLLT11, MLPH, MYL12B,
NFS1, NOD1, OGFRL1, OR1D2, P2RY2, PCTP, PHF21A, PHLDA2, PHYH, PIK3CA, PLCB3, PLEKHM2, POTEKP, PRKRIP1, PRRG1, PTGES2, RAB11FIP5, RABGGTA, RAF1, RPL23AP32, SASH1, SECISBP2, SLC25A1, SLC25A28, SLC9A1,
SLN, SNX15, SPA17, STK26, STRN4, TJP2, TLE5, TMA16, TMEM14A, TRAPPC11, TRMT13, TSC22D1, TTF2, UBE3C, UBQLN4, WDR19, ZNF175, ZNF197, ZNF33B, ZNF426, ZNF611, ZNF804A, ZNF85, ZNRD2
